Organism: Homo sapiens
Source: Harmonizome dataset NIBR DRUG-seq U2OS MoA Box Gene Expression Profiles
Set type: drug perturbation
Association: gene-drug perturbation associations by differential expression of gene following drug perturbation
Measurement: gene expression by RNA-seq

Increased expression (5):
- RPLP1 (ribosomal protein lateral stalk subunit P1)
- TMSB10 (thymosin beta 10)
- RPL39 (ribosomal protein L39)
- RPS29 (ribosomal protein S29)
- SF3B5 (splicing factor 3b subunit 5)

Decreased expression (13):
RPL11 LRRC37B RXYLT1 SF3B6 RPS14 PMEPA1 PPDPF NFKBIA TRIM56 TENM3 SLC35A2 DCD ZNF688

Set: AA-57-FZ47_1uM
Dose=1uM, (4-(Cyclopentylamino)-2-(methylthio)pyrimidin-5-yl)methanol, CDK Inhibitors targeting CCND2, CCND3 (Novartis, 10752510)
Link: https://pubchem.ncbi.nlm.nih.gov/compound/10752510
